Gene set: EGFR_OE_GDS1925_167_human_Estrogen receptor (ER) alpha positive MCF-7 breast cancer cells
Species: Homo sapiens
Database: Harmonizome dataset GEO Signatures of Differentially Expressed Genes for Gene Perturbations
Study: GDS1925
Link: http://www.ncbi.nlm.nih.gov/geo/query/acc.cgi?acc=GDS1925
Set type: gene perturbation
Association: gene-gene associations by differential expression of gene A following perturbation of gene B
Measurement: gene expression by microarray

Increased expression (255):
IFIT3, ENC1, PSMC4, CYP1B1, TAP1, TPRA1, MRC2, FAH, IL18, MMP1, CACNA1S, PHLDA1, TRIB1, CCN1, GPRASP1, DHX58, SYNPO, SOX10, ABCB11, CYP4F8, RFC4, MGAT4A, PMAIP1, ABCC3, CLDN1,
SLC29A3, CFH, EPAS1, COL6A2, CLEC4A, TMT1A, TMEM100, ETS2, DUSP4, SH3YL1, SPAG1, VPS39, HLA-E, A2M, GCH1, MAP3K5, TIMP1, GLRA2, EGLN3, POU6F1, CCDC81, CDH3, LGSN, C1QTNF1, ATXN1,
APC2, CEACAM6, RHBDL1, RXFP3, CXCL6, JUNB, SQOR, DPP4, CCDC88A, ARID5B, MTHFSD, CD1C, BPHL, P2RY6, RCAN1, MPZL2, LALBA, GYG1, GBP1, HTR3B, FUZ, GTF2H4, SEL1L3, GOLGA2, CEACAM1,
RBMS1, BCL9, SPON2, ZNF334, GRAMD2B, PLAAT2, SST, HTT, KRT81, DKK1, TCL1B, FANCC, WARS1, GALR2, IGF2BP2, ITGA2, ISG20, MYBBP1A, ICAM1, SERPINA3, AOX1, SAT1, PPEF2, SNAPC4, RNF19A,
SLCO2A1, ZNF225, FCAR, DUX1, CRISPLD2, LPAR6, TTC21B, MMP10, IL12RB1, CLTCL1, IFNW1, MYT1, HSD17B11, CACNA1D, CAPN2, TPH1, RNF10, FGG, MAOA, MAGEA4, AQP9, EDN1, KLHL29, PNP, APH1B,
F2RL1, FHOD1, NTN1, SLC13A1, GUCA2B, CEBPD, ERO1A, MAFF, PCSK5, EXOSC9, SGPP1, GCNT1, PLAGL1, IDO1, SUSD6, SLC7A11, H1-1, HIF1A, ATP2B1, SPHK1, CEMIP2, PTPRE, OPRL1, ZNF234, GJA1,
GBP2, RGS12, TLE6, LRP1B, MYL9, CYP27B1, IL4R, DUSP5, SCAPER, IER5, TNFRSF21, TMEM45A, PLAC1, RND1, QRSL1, RHBG, MT1H, BTC, VAV3, TRIM66, DRAM1, GK, H4C2, ASPH, VGLL1,
PCBP4, IRF1, ITGB6, SLC39A4, TRIM14, NPR2, CCL2, GK3, ITGAV, ZNF460, ADM, DPPA4, LMCD1, RARG, UGDH, ACTN1, RHOQ, TMCC2, FBXO21, MALL, COTL1, GCLM, LEP, CYP2D6, PSMB9,
DDIT4, LIF, UCHL3, ZYX, SLC12A2, CXADR, SDCBP, EEA1, SNX16, CYP2B6, LFNG, TNFAIP8, ZEB2, SLC16A10, CEP70, ZNF281, TMEM97, LRP10, PHF24, DUSP6, LYRM1, EGFR, CEBPG, BARX2, CCDC68,
PLCE1, AGPAT5, SAG, KRT1, SH3GL3, HOMER1, CSGALNACT1, TNFRSF11B, SMC1A, CASP7, MBNL2, TXNRD1, EEF1G, SEC22B, PTPRS, FNDC3B, GABBR2, TNS3, FN1, FERMT2, ENTREP2, HBD, GLRX, KDM5D, TRO,
FGB, CCL22, NMBR, TUBB2A, WIPI1

Decreased expression (215):
AACS, AATF, ABCC8, ACVR2B, ADAM22, ADD3, ADIPOQ, AGFG1, ALDH1A3, ALDH3B2, ANKRD1, ANKRD2, ANXA9, APOE, ARHGEF5, ARMCX1, ASCL1, ATG2A, ATP2C1, AURKAIP1, AVP, BDH1, BRIP1, BST2, CALB2,
CAPN11, CAPN9, CCDC28B, CCN5, CDV3, CDX4, CEACAM3, CELP, CELSR2, CHL1, CLDN3, CLK4, CPE, CRCT1, CREB5, CSTA, CTSH, CYBA, CYP21A2, DBF4B, DBH, DCAF13, DCAF6, DCTN5, DDX60,
DKK3, DMC1, DRC11, DTL, DYNC1H1, EFEMP1, EFHD1, EFNB2, EGR3, EIF1B, EIF2S3, ELAPOR1, ELOVL2, EZH2, F2, FAIM2, FAM50A, FBXL4, FCER1A, FCN3, FLI1, FLVCR2, FNTB, FOXD3, FOXI1,
FTO, GABARAPL1, GAL3ST1, GATM, GFER, GFRA1, GH2, GHRH, GNG3, GOLIM4, GREB1, GRIK1, GRIN2C, GSR, GSTM3, GTF2I, GULP1, H1-2, H2AC11, H2AC6, H2AJ, H2AZ2, H2BC10, H2BC12, H2BC12L,
H2BC5, H2BC6, H2BC7, H2BC8, H2BC9, H3C1, H3C10, HERC6, HOXA7, HOXB9, HP, HR, HSPB8, ID2, IDH3B, IFI27, IFI44, IFI44L, IFI6, INPP5E, INPP5F, IQCK, IRS1, ITPRID2, KCNH6,
KCNMB3, KIF5C, LHX6, LYZ, MAPK8IP1, MARF1, MATN2, MATN4, MDK, MFF, MICB, MLH3, MPPED1, MRPS7, MSMB, MTRF1L, MYB, MYH3, NACA4P, NCAPG2, NET1, NHERF1, NLRP2, NPY1R, NRIP1,
NTM, NUP107, OSR2, PCYOX1, PDCD4, PDE4C, PDZD2, PDZK1, PEG10, PEX5L, PGR, PITX2, PKD2L1, PODXL, POLG, POLI, POLR1F, PPP1R1A, PRKACB, PRKD3, PRR15L, PSMB4, PSMD5, PTBP2, PTPA,
RAP1GAP, RBBP8, RHOBTB3, RIC8A, RNF2, RNF43, RNPS1, RRP9, SGCG, SIGLEC8, SLC17A9, SLC27A3, SLC39A6, SLC66A3, SLC6A14, SLC6A20, SNCG, SNX7, SOX3, SPN, SRPRA, SUPT7L, SYCP2, TBC1D9, TCN1,
TMEM164, TNP2, TRAT1, TRIM24, TRPV2, TSPAN2, TSPYL5, USP53, UTY, WIPF1, WWP1, XK, ZNF107, ZNF43, ZNF589
